CPC012 PHH 24H-a8674-10.0
Homo sapiens, Enrichr library LINCS L1000 Chem Pert

Set type: genes differentially expressed after treatment with a drug or compound
Resource: https://clue.io/

Up-regulated or higher (35):
AHCYL2 PAH PDE4DIP TCF3 KLF3-AS1 ASAH1 KCNJ12 KAT7 NRXN1 TGM1 OGDH SYTL2 RBPMS TGM2 LOX GPRASP3 IFI44L ADAMTS8 KHDRBS3 IL27RA IGFALS IGF2R ITGBL1 NRXN3 EIF4E
ATP6V0C CDK16 YWHAE FBLN2 COCH BCR EID1 MBNL1 CPOX FAM234B

Down-regulated or lower (76):
C1GALT1, NOL3, CDK1, ZSCAN2, C2orf68, HK2, CBLL1, CCL5, APOC4, ARMC6, ABHD2, RAI14, CDK2, DDX18, PLSCR1, PLS1, TNFRSF21, CLN3, CADM3, NRCAM, IQGAP1, ARRB2, COPZ2, EP300, CNOT4,
METRN, GNA11, KANSL1L, EVA1B, AKAP9, CORO1A, GRN, DNAJC9, COLGALT2, CD47, EPRS1, DHRS2, JADE2, CSNK2A2, DRD1, CRB1, VCAN, ADM, ATP7A, SYNGR3, PSMD2, CDC27, TBP, EFNB2, COL10A1,
ADAM20, PIN1, C6orf47, ZDHHC6, SKIC2, CCDC144A, DUSP4, GYS1, CD81, MISP, EGR1, CLSTN1, BLCAP, HEXB, ERAP2, CD24, FAM184A, CHD8, ANKRD12, ATP2B3, USP14, CAPN1, CASKIN2, GFAP, BNC2,
HCG4
